Screen: Cell-essential genes in MCF-7
Species: Homo sapiens
Database: BioGRID ORCS
Description: Genes with a Scaled Bayesian Factor (BF) greater than 0 were identified as fitness genes (hits) for this cell line in this CRISPR screen. The modified BAGEL analysis computed gene-level BFs by the sgRNAs by averaging them instead of summing them. A 5% FDR threshold was used.
Cells: MCF-7 (Breast Adenocarcinoma Cell Line)
Setup: Timecourse, 14 Days
Phenotype: cell proliferation
Library: Human CRISPR Library v.1.1 (CRISPRn, knockout, Cas9)
Format: Pool, negative selection
Genes scored: 17995
Analysis: BAGEL
Hit criterion: Score.1 (Bayes Factor) > 0.0
Study: Behan FM (2019), PMID 30971826

Hits (761):
RPL17, RPL21, RPS28, RPS25, RPL34, NDUFC2-KCTD14, H2BC15, GYPE, ERGIC2, RPL3, RPS12, PCNA, TCP1, RAN, SF3B5, RPS7, NPIPA5, XRCC6, SF3B3, RPS23, PRPF38A, CCT6A, RPS15, RPL6, HEATR1,
RPA1, POLR2B, PLK4, UBE2I, PFDN6, DHDDS, POLR1F, SNRPE, NUP155, RPS5, RBX1, DDX56, CDC7, RPL30, AP1S2, PRPF19, PTPN22, PARD6B, PRAMEF5, CCND1, FOXA1, NAA20, RPL8, H2BC7, CDC27,
KIF18A, RPS4X, UBTF, FNTB, SKAP2, BCL2L2-PABPN1, SPC25, ACTR2, MYC, H2BC9, RPS20, RAD1, ATP6V1A, RPL31, MAK16, NAMPT, CENPM, RBMX, NAA50, SMU1, GABPB1, DDX52, SDHD, RRAGC, CENATAC,
LRRC37A3, SNU13, DNM2, PPIAL4G, RCC1, MAT2A, UBA52, RHOQ, EXOSC2, PSMA6, NIFK, RPL37A, GMPS, PHB2, RAD51, SOD1, PSMD13, LCE1E, MED4, RPL11, SNRPF, CDC6, GTPBP4, IARS1, OPA1,
RSL24D1, RPLP1, CDK1, LCE1F, TRMT112, LSM7, IFNA21, RPL27A, RPL26, MRPL45, FAM86B1, AURKB, LYRM4, DUT, CDC16, POLR3G, RPL5, YBX1, PLK1, RPL15, PSMD12, CFAP298, TTC27, PUF60, SF3B6,
RPL12, RPS8, TCEAL7, PSMD6, POLR2A, CCDC152, YARS1, ABCB7, TMA7, EIF6, DHFR, CINP, SNRPD3, POLR2F, NDUFB9, PSMA1, WDR43, RPS3, TRNT1, RPL13, H2BC3, CCT7, DARS1, RPS11, LDHA,
RPS14, HSPA9, CDK4, UBL5, PSMC2, DENR, OGT, EIF2B4, RPL19, NEDD8, PGD, GATA3, RACK1, PSMB5, TBCB, ORC6, ADH5, NARS1, MFAP1, ADSL, H2AC14, SCAP, CTDP1, TRAPPC3, RPS18,
LRR1, RPSA, RTN4IP1, SRP54, ISY1-RAB43, RPF2, ATP6V0D1, VDAC1, TBCA, EIF4A1, CARS1, TOP1, RPL23, SPC24, CCNH, TEFM, TSR2, PRMT5, CAPZB, PAK1IP1, WDR74, DNAJC9, RPS9, NDUFS5, RPUSD4,
C18orf32, CENPK, FNTA, CLP1, DYNLRB1, RHEB, GTF2B, NOP58, CCNC, RPL18A, KIF11, ELOC, RPP14, PPIL2, ANAPC10, SACM1L, MED14, PIGY, CSNK1A1, SF3A3, TTC1, SRSF3, VPS25, CAD, LAS1L,
ATP6V0C, PRELID1, SUMO2, VEZF1, BIRC5, PPIL1, RGPD6, NAA15, GRWD1, TYMS, PHB1, EXOSC3, IPO13, HNRNPL, EIF3A, LTO1, PPIL4, RPLP2, MRPS10, RPL23A, SF3B1, POLR2D, YRDC, BCLAF1, COPB1,
SRSF7, LDB1, PIK3CA, CENPI, ESPL1, EIF2B3, TPX2, TAF1, BRIX1, WDR18, EIF1AX, CDK7, SSX4, CDK11A, RBM25, CSNK2B, SBDS, NCBP1, SNRNP25, SUPT16H, TFAM, EXOSC4, TIMM13, MED12, GSPT1,
MRPL41, NVL, RPAP1, RPS13, RPA3, CHMP2A, INTS11, STX18, PPWD1, RRN3, TUBG1, EXOSC9, PRMT1, SDHC, HSPE1, ANKLE2, NDUFB10, ELAC2, PRELID3B, EXOSC7, CDT1, CDC123, NCAPG, SCFD1, LIAS,
CWC22, ATP5F1A, MED11, RANGAP1, TAF1B, TPT1, PABPC1, POLR2L, NOP56, HSPD1, PSMB2, RPS19, HAUS7, PLRG1, EEF2, H3C13, MPHOSPH10, DDX3X, NDUFAF1, ERH, SNRPB, MRPS34, RNF113A, TRIAP1, PMF1-BGLAP,
MRPS6, ESR1, UBR4, USP39, PPP4C, MED31, PSMD3, CDC20, DEFB129, MED6, RPS21, GNL3, TOP3A, SSU72, DTL, CUL3, MRPL37, LIN9, NARS2, MCM7, CIMAP3, EPRS1, SLC6A17, QARS1, SF3A2,
NKAP, COPS8, RFK, THOC2, MCM5, SNRPD1, RAMAC, UBA1, CSE1L, TUBGCP2, MRPL57, GTF2H3, BIRC2, RBBP6, CENPA, SAMM50, TUFM, AHCTF1, RPS16, LSM5, SEC61A1, CLNS1A, POP5, MED22, MRPL43,
NSF, UTP11, TUT1, RAD17, LARS1, PPAT, CPSF3, ATR, RPS29, TXNL4A, NGDN, PAICS, PSMC6, TONSL, PCID2, ATP5F1B, NOL6, AK9, DIMT1, TRAPPC8, IK, XCL1, MICOS10, DMAC2, NOB1,
EIF3M, SNAPC4, DAP3, RBMXL1, TMEM183A, FARSB, CRNKL1, ANKRD49, MRPL1, GGTLC2, UTP15, EIF3D, MED30, THOC3, ATP6V1G1, RPS24, EIF3B, UQCRC1, LENG1, HNRNPK, RSL1D1, ALG2, CIAO1, NDUFB3, ARPP19,
PRPF31, RBM14, POLR2C, SDHB, PPP2CA, PRPF40A, UBAP1, MT1E, MARS1, NDUFA1, ELOB, SLC31A1, CMPK1, CDC23, H2AC17, MRPL38, METTL14, GTF2E2, MRPL32, ATP2A2, TUBGCP4, MCM2, PNPT1, TRAPPC1, INTS9,
FPGS, NDUFA11, LSG1, DHX15, CDC45, MRPL48, DTYMK, CKS2, GINS1, TUBE1, GPN2, SMC4, COPS5, EIF5B, BUD31, DDX18, ATP6V1E1, PSMA3, WDR55, RRM2, RRP9, PMF1, RABGGTB, UBA6, MASTL,
TRAPPC2, IMP3, ZWINT, RPS6, HNRNPA1, RCL1, UXT, POLR3A, ZNF705D, EIF2S2, SLC25A38, BANF1, PCBP2, PAGE5, WDR33, NXF2, RMND1, SMC2, PSMG4, RPL35, PMPCB, NUCLEOLIN, UQCRB, PAFAH1B1, NUP214,
YKT6, BRF2, WDR12, AQR, H2BC4, ZNHIT2, PPP2R3C, DKC1, KRT8, SAE1, ACTL6A, GEMIN8, ATP5MF, IREB2, ASH2L, NPAT, RBM22, RPL22, SNAPC1, USP36, CSTF3, CTCF, LUC7L3, SMARCA5, MRPL28,
TOP2A, MRPS26, CKAP5, NDUFA6, HMGCS1, FDPS, TUBGCP3, DR1, CHAF1B, RPS15A, NAA38, UBE2N, PSMA2, SKP1, RPL10A, PHGR1, GARS1, POLR2H, TSHB, KAT8, NUP43, DDX54, H2BC11, ZNF285, TMED10,
EXOSC6, APOBEC4, DHFR2, TUBGCP5, ECD, TNPO3, SNRPA1, UBE2M, ERCC3, EIF5A, MRPS31, PGAM4, TP53RK, MED27, SNRPB2, RIOK1, CIAO3, NELFA, HSD3B1, IQCB1, ZNF844, DYNC1I2, KCMF1, CDK9, ADSS2,
EXOC3, CYCS, XAB2, MRPL46, DDX28, DNAJC11, SOD2, FAU, MED20, FDX2, RRS1, PDPK1, PSMB6, RFC5, TCOF1, UBB, RRM1, SLU7, AARS1, HYPK, SNRPD2, H2AC16, SMC5, ZNF2, TAAR1,
DEXI, MTIF2, ATP6V0B, MCTS1, SUPV3L1, RPL14, WARS1, PSMB3, PCDHA8, BCAS1, NTNG1, SIN3A, DCLRE1B, ATP6V1B2, BLTP3B, RABL2A, DHODH, ATP6V1H, SNRNP40, LSM2, DHX37, BUB1, CDC5L, MED9, HJURP,
MED28, SNX13, SRP9, PREB, PSMC3, TMEM225, SDAD1, SAMD4B, SRP19, TOMM20, NIP7, CNOT3, IFITM3, UTP25, WDR48, NDUFB4, SUPT6H, ATP6AP2, RPL4, PMPCA, PSMD2, TFB1M, MRPS27, TMEM242, UMPS,
TARS1, NOP16, BTAF1, ZBTB35, LSMEM1, PIK3CB, IGBP1, EIF1, NT5C3A, DSCR4, BAP1, CCNB1, ATP5PF, NDUFS3, MDN1, ROMO1, YES1, PDCD11, RIOK2, GGPS1, OLFML3, NCAPD2, SF3A1, SEL1L, TMEM243,
TIMMDC1, INTS10, BCCIP, GTF2A2, NDUFB7, DHX9, VPS28, LRPPRC, RPLP0, SUPT4H1, NXF3, NOP14, CORO6, CDCA3, EIF3E, TRIM49D1, EFTUD2, TBL3, AFG3L2, HNRNPC, WDR70, NUDC, WDR82, SRBD1, VCP,
NOTCH2NLA, CIAO2B, CTPS1, TIMM44, MDM4, NUP133, RPE, VARS2, COPB2, NRAS, PWP2, CEP15, RRP7A, SYF2, RPS2, CDC73, TMEM230, ZPR1, STRAP, ARHGAP11A, MED18, IL18, DEFB103B, KDELR3, GUK1,
WDR36, SMARCB1, DDX41, AP2S1, TOMM22, RICTOR, MIS12, ERCC2, NDUFAB1, HNRNPU, CCDC82, MRPS11, PLAC9, NAT10, SNRNP35, NUF2, MRPS5, MRPL50, EIF4A3, IMPDH2, ATRIP, SERP1, DHPS, CNOT1, TUBGCP6,
THOC7, CHEK1, SRSF6, MRPS14, ARGLU1, EEF1A1, KMT2C, SART3, SKIC2, ALYREF, TUBB
